Organism: Homo sapiens
Source: Harmonizome dataset Tahoe Therapeutics Tahoe 100M Perturbation Atlas
Set type: drug perturbation
Association: gene-drug perturbation associations by differential expression of gene following drug perturbation
Measurement: gene expression by RNA-seq

Increased expression (100):
- GLIS3 (GLIS family zinc finger 3)
- AKAP12 (A-kinase anchoring protein 12)
- IQCJ-SCHIP1 (IQCJ-SCHIP1 readthrough)
- IER3 (immediate early response 3)
- HMGA2 (high mobility group AT-hook 2)
- ADM (adrenomedullin)
- IGFBP3 (insulin like growth factor binding protein 3)
- FRMPD4 (FERM and PDZ domain containing 4)
- COL6A3 (collagen type VI alpha 3 chain)
- EFNA5 (ephrin A5)
- SDC4 (syndecan 4)
- PLIN2 (perilipin 2)
- TANC2 (tetratricopeptide repeat, ankyrin repeat and coiled-coil containing 2)
- INTS6 (integrator complex subunit 6)
- BTG1 (BTG anti-proliferation factor 1)
- SAMD3 (sterile alpha motif domain containing 3)
- TMEM132D (transmembrane protein 132D)
- NHS (NHS actin remodeling regulator)
- AHNAK (AHNAK nucleoprotein)
- COL6A2 (collagen type VI alpha 2 chain)
- KCNMA1 (potassium calcium-activated channel subfamily M alpha 1)
- FBXO32 (F-box protein 32)
- HDAC9 (histone deacetylase 9)
- FTH1 (ferritin heavy chain 1)
- HILPDA (hypoxia inducible lipid droplet associated)
- COL7A1 (collagen type VII alpha 1 chain)
- PRKG1 (protein kinase cGMP-dependent 1)
- CXCL8 (C-X-C motif chemokine ligand 8)
- RND3 (Rho family GTPase 3)
- GDF15 (growth differentiation factor 15)
- ABCA1 (ATP binding cassette subfamily A member 1)
- PAPPA (pappalysin 1)
- CDH13 (cadherin 13)
- PALM2AKAP2 (PALM2 and AKAP2 fusion)
- SLC2A1 (solute carrier family 2 member 1)
- COL5A1 (collagen type V alpha 1 chain)
- SIPA1L1 (signal induced proliferation associated 1 like 1)
- ITPR1 (inositol 1,4,5-trisphosphate receptor type 1)
- UBASH3B (ubiquitin associated and SH3 domain containing B)
- IL6 (interleukin 6)
- ITGA5 (integrin subunit alpha 5)
- EPAS1 (endothelial PAS domain protein 1)
- TRIM55 (tripartite motif containing 55)
- EFCAB13 (EF-hand calcium binding domain 13)
- ANGPTL4 (angiopoietin like 4)
- PHLDA1 (pleckstrin homology like domain family A member 1)
- UBE2E2 (ubiquitin conjugating enzyme E2 E2)
- ZC3H12B (zinc finger CCCH-type containing 12B)
- KDM5B (lysine demethylase 5B)
- ITGB3 (integrin subunit beta 3)
- COL6A1 (collagen type VI alpha 1 chain)
- KCNIP4 (potassium voltage-gated channel interacting protein 4)
- IMMP2L (inner mitochondrial membrane peptidase subunit 2)
- BICC1 (BicC family RNA binding protein 1)
- TENM2 (teneurin transmembrane protein 2)
- GNB1 (G protein subunit beta 1)
- THSD4 (thrombospondin type 1 domain containing 4)
- LHFPL2 (LHFPL tetraspan subfamily member 2)
- PDLIM5 (PDZ and LIM domain 5)
- TNFAIP3 (TNF alpha induced protein 3)
- NABP1 (nucleic acid binding protein 1)
- SUPT3H (SPT3 homolog, SAGA and STAGA complex component)
- ANKS1B (ankyrin repeat and sterile alpha motif domain containing 1B)
- PFKFB4 (6-phosphofructo-2-kinase/fructose-2,6-biphosphatase 4)
- ARHGAP24 (Rho GTPase activating protein 24)
- INHBA (inhibin subunit beta A)
- LPP (LIM domain containing preferred translocation partner in lipoma)
- TGFB1 (transforming growth factor beta 1)
- PTH2R (parathyroid hormone 2 receptor)
- RBFOX1 (RNA binding fox-1 homolog 1)
- TLE4 (TLE family member 4, transcriptional corepressor)
- CAMK1D (calcium/calmodulin dependent protein kinase ID)
- WFDC10B (WAP four-disulfide core domain 10B)
- AFF3 (ALF transcription elongation factor 3)
- JPH2 (junctophilin 2)
- ZFP36L1 (ZFP36 like 1 zinc finger CCCH-type)
- BNC2 (basonuclin zinc finger protein 2)
- ZBTB38 (zinc finger and BTB domain containing 38)
- RGS17 (regulator of G protein signaling 17)
- IQCJ (IQ motif containing J)
- CEMIP (cell migration inducing hyaluronidase 1)
- PAG1 (phosphoprotein membrane anchor with glycosphingolipid microdomains 1)
- ADAMTS12 (ADAM metallopeptidase with thrombospondin type 1 motif 12)
- RNF213 (ring finger protein 213)
- NCKAP5 (NCK associated protein 5)
- SDK1 (sidekick cell adhesion molecule 1)
- DNAH11 (dynein axonemal heavy chain 11)
- ABTB2 (ankyrin repeat and BTB domain containing 2)
- AUTS2 (activator of transcription and developmental regulator AUTS2)
- CCBE1 (collagen and calcium binding EGF domains 1)
- RAD51B (RAD51 paralog B)
- ABI3BP (ABI family member 3 binding protein)
- TRMT11 (tRNA methyltransferase 11)
- HYCC1 (hyccin PI4KA lipid kinase complex subunit 1)
- FLRT2 (fibronectin leucine rich transmembrane protein 2)
- SH2B3 (SH2B adaptor protein 3)
- CUX1 (cut like homeobox 1)
- SOX5 (SRY-box transcription factor 5)
- SLIT2 (slit guidance ligand 2)
- EPS8 (EGFR pathway substrate 8, signaling adaptor)

Decreased expression (100):
NAMPT, MYH9, DCBLD2, SPARC, GAPDH, STAT1, ITGB1, NAV2, MT2A, RPS6, MKI67, HSP90AB1, HIF1A, PTMA, FN1, CENPF, TMSB10, SLC38A1, SPAG9, TOP2A, PABPC1, B2M, GOLGA4, IFIT3, ELL2,
FTL, ARRDC3, NUCKS1, FNDC3B, ANXA2, ICAM1, RB1CC1, LAMP2, HNRNPA2B1, HSP90AA1, RPS2, EIF1, TXNRD1, ANLN, TNIP1, RTN4, OGA, SOD2, ZNF292, YWHAZ, MYOF, RPL23, PGK1, NPM1, HLA-B,
HNRNPU, PKM, CTNNB1, LRRFIP1, DSTN, SAA2, JMJD1C, SERPINE1, EXT1, CD44, RPS3, THBS1, EEF2, CLTC, KIF4A, RPL12, CALM2, RPL7, SFTPA2, CKAP5, RPS12, VIM, CADM1, KLF6, PRRC2C,
MATR3, RPLP2, MSN, PARP14, EDIL3, PCBP2, SPTBN1, RPS19, RPL19, RPL36A, SBF2, MARCKS, ARL6IP1, P4HA1, IGFN1, ACTG1, TPM4, PHIP, PHLDB2, MX1, KTN1, CCNL1, XPO1, SYAP1, LOC112694756

Gene set: Tucidinostat_SNU-423
Tucidinostat perturbation in SNU-423 cell line (Tahoe Therapeutics)
